CPC019 PC3 6H-BRD-K23282736-10.0
Homo sapiens, Enrichr library LINCS L1000 Chem Pert

Set type: genes differentially expressed after treatment with a drug or compound
Resource: https://clue.io/

Up-regulated or higher (58):
- LRPAP1 (LDL receptor related protein associated protein 1)
- DBP (D-box binding PAR bZIP transcription factor)
- ALDH3B1 (aldehyde dehydrogenase 3 family member B1)
- OTOF (otoferlin)
- NPHP4 (nephrocystin 4)
- BCL6 (BCL6 transcription repressor)
- CHRNA2 (cholinergic receptor nicotinic alpha 2 subunit)
- MTERF3 (mitochondrial transcription termination factor 3)
- DHRS12 (dehydrogenase/reductase 12)
- NFIB (nuclear factor I B)
- ADAMTS8 (ADAM metallopeptidase with thrombospondin type 1 motif 8)
- EPOR (erythropoietin receptor)
- PAGR1 (PAXIP1 associated glutamate rich protein 1)
- CTBP2 (C-terminal binding protein 2)
- CDK17 (cyclin dependent kinase 17)
- TM4SF1 (transmembrane 4 L six family member 1)
- ANAPC5 (anaphase promoting complex subunit 5)
- APOOL (apolipoprotein O like)
- ZNF443 (zinc finger protein 443)
- NOL3 (nucleolar protein 3)
- CCR9 (C-C motif chemokine receptor 9)
- SMNDC1 (survival motor neuron domain containing 1)
- FAM184A (family with sequence similarity 184 member A)
- HTR5A (5-hydroxytryptamine receptor 5A)
- ARRB2 (arrestin beta 2)
- CYP51A1 (cytochrome P450 family 51 subfamily A member 1)
- TNFSF13 (TNF superfamily member 13)
- COPZ2 (coat protein complex I subunit zeta 2)
- FAM149B1 (family with sequence similarity 149 member B1)
- BMP10 (bone morphogenetic protein 10)
- COL4A3 (collagen type IV alpha 3 chain)
- ACAA2 (acetyl-CoA acyltransferase 2)
- ALDH7A1 (aldehyde dehydrogenase 7 family member A1)
- KDM4B (lysine demethylase 4B)
- PHGDH (phosphoglycerate dehydrogenase)
- CHCHD7 (coiled-coil-helix-coiled-coil-helix domain containing 7)
- HNRNPH3 (heterogeneous nuclear ribonucleoprotein H3)
- AKAP13 (A-kinase anchoring protein 13)
- DMWD (DM1 locus, WD repeat containing)
- KBTBD11 (kelch repeat and BTB domain containing 11)
- RASGRF1 (Ras protein specific guanine nucleotide releasing factor 1)
- H4C4 (H4 clustered histone 4)
- CES2 (carboxylesterase 2)
- HDGFL3 (HDGF like 3)
- ATF1 (activating transcription factor 1)
- DLEC1 (DLEC1 cilia and flagella associated protein)
- CCKBR (cholecystokinin B receptor)
- DRD1 (dopamine receptor D1)
- ARHGAP33 (Rho GTPase activating protein 33)
- AHCYL2 (adenosylhomocysteinase like 2)
- CCDC144A (coiled-coil domain containing 144A)
- CALM1 (calmodulin 1)
- BRD3OS (BRD3 opposite strand)
- CLDN15 (claudin 15)
- ARHGAP28 (Rho GTPase activating protein 28)
- ASMTL (acetylserotonin O-methyltransferase like)
- CLCN7 (Cl-/H+ antiporter 7)
- PLS1 (plastin 1)

Down-regulated or lower (16):
- DPT (dermatopontin)
- NRL (neural retina leucine zipper)
- MAPKAPK2 (MAPK activated protein kinase 2)
- ITGA8 (integrin subunit alpha 8)
- CLEC1B (C-type lectin domain family 1 member B)
- ALMS1 (ALMS1 centrosome and basal body associated protein)
- BCAT2 (branched chain amino acid transaminase 2)
- AGER (advanced glycosylation end-product specific receptor)
- ENOPH1 (enolase-phosphatase 1)
- PLA2G4A (phospholipase A2 group IVA)
- ALDOA (aldolase, fructose-bisphosphate A)
- ENSA (endosulfine alpha)
- FZR1 (fizzy and cell division cycle 20 related 1)
- HMOX1 (heme oxygenase 1)
- SYNRG (synergin gamma)
- H1-1 (H1.1 linker histone, cluster member)
